SOX2 KO HUMAN GSE59234 CREEDSID GENE 2956 UP
Homo sapiens, ChEA3 benchmark signatures

Content: genes that go up after a single transcription factor is knocked out, knocked down or overexpressed (GEO study)

Genes (333):
BCORP1, ZAP70, ID3, ARL4C, ZEB2, GAD1, FN1, TIMP3, MYL7, TMOD1, NAV2, HMGA2, HOXB6, RASSF9, SKAP2, MYOCD, TBL1X, ENPEP, FKBP10, ERV3-1, FSHR, STYK1, GATA2, AMIGO2, CD226,
MMP2, ITGB8, RGS5, BMF, LDB2, SPATS2, TBXT, LIPG, PROK1, ZNF750, EOMES, TMEM144, BAMBI, KRT23, COL6A1, ZNF518B, SRPX2, CA11, NAB2, BTK, IGFBP5, SERPINB9, PPFIBP1, SPSB1, FOLR1,
MYL4, RASGRP1, VGLL1, GRHL2, CLDN4, LEF1, CYYR1, PDGFRA, GABRP, RSPO3, JUP, TEAD1, CAPN2, ST3GAL6, CHD7, NOX4, KCNH5, HOXA9, ADAMTS3, TPTE2P6, ANP32A, HOXA5, LMNTD1, TBX3, COLEC12,
SLPI, LINC01124, ANTXR1, NRP2, MYORG, RPS6KA3, ATP2B4, DOK4, AHNAK, TSPAN7, DKK1, IL6ST, ZSWIM6, ANP32AP1, ATP12A, CHI3L1, NODAL, GBA1, NDRG2, MCOLN3, EMP1, TMEM54, EFNB1, GADD45G, CYP24A1,
GRHL3, FZD2, UCA1, ARHGAP28, ORAI3, FZD4, CXCL14, TNFRSF9, APOA2, AMER1, ITGA5, KRT19, FLRT3, RASGEF1B, RNFT1, EFNA1, CDC42EP1, LINC00260, NRP1, WIPI1, NTF3, ODC1, BHLHE40, SYNPR, CAMK2N1,
HEG1, GYPB, ADAMTS9, GXYLT2, HAS2, IGFBP4, ID2, PSTPIP2, SNAI1, SELENOP, ELFN1, ST6GALNAC5, PREX1, GATA3, KRT16P3, TIPARP, ELMO1, LYPD6B, PTCHD4, RHOB, GLIPR2, TINAGL1, USP3, SPTLC3, MACROH2A2,
PLA2G2A, HS3ST3B1, HOXB13, SLC7A7, WLS, AMOT, DUSP1, S100A16, TNC, CRABP2, ASAP2, SLC40A1, CDH2, GCNA, SERTAD4, ZNF704, HAND1, DLX3, CPE, MYOF, STK17B, H19, NEXN, TNS4, GOLGA8J,
ADGRG1, EVX1, CA2, REP15, PCLAF, SLCO2A1, CDX2, ID1, HVCN1, RTL5, MMD, FAM89A, ANPEP, BMP4, PLAGL1, SEMA6D, MIR9-1, TGFB1, CDC14B, SUFU, MBNL3, SYTL5, TBX22, HDGF, TBL2,
TMPRSS11E, LRRN4, ACTC1, ANKRD6, KRT7, DENND2C, IL13RA1, TBC1D9, ITPRID2, EGLN3, GREB1L, ANKRD1, GATA6, SLC46A3, FMOD, HGSNAT, SLC16A2, MAMLD1, LBH, CER1, TMEM154, MSGN1, LHX1, CDH10, LIMA1,
TFAP2A, SP5, TNFSF8, S100A3, MED12, NTS, RHOBTB3, FOSL2, DUSP6, CSH1, TGFBR3, ALPK2, CDH11, FBN2, CD44, CNKSR3, ZNF362, ANKRD44, HOXC5, COLGALT1, TENM4, SLC44A2, DNAI3, HSPB8, PRKD1,
PRTG, HOXA2, ZFHX3, ASXL1, TNFSF15, RNF217, MAP2, LIX1, LRRTM1, CITED2, PCSK1, ERP27, FRAS1, B4GALT1, PLXNA2, NID1, SHISAL2B, MINAR1, MSX2, CYP26A1, MIR205HG, CNTFR, DOCK9, RAB25, ARRDC3,
ADAM19, MICAL2, CA12, LIFR, NKD1, TACR1, CACNG4, NRIP1, GLI3, JCAD, CCDC92, WNT5A, TACSTD2, ENC1, BMPER, LRIG3, HOXA1, YAF2, KLRC4-KLRK1, ETS2, UNC5C, STAB2, RASGRP3, HPGD, P2RX4,
CST1, WWC3, TNS2, ASIC1, BCL6, MACROH2A1, SNAI2, PLCE1, LGR5, DOK6, TBX20, HNMT, WNT8A, MIXL1, IER3, ITGAV, BGN, BTG2, MIR492, GPRC5A, TBX6, PLA2G7, MMP9, TP63, BMP2,
RNF175, PDGFRB, FRRS1, PMP22, NEDD9, SERTAD2, RARG, APLNR
